Set: Mouse brain 6 months vs 14 months GSE15129 aging:314
Species: Mus musculus
Database: Enrichr library Aging Perturbations from GEO
Study: GSE15129
Set type: genes differentially expressed between older and younger samples
Resource: http://www.ncbi.nlm.nih.gov/geo/

Up-regulated or higher (382):
Enpp5 Bend6 Snrnp27 Ckb Tob1 Uqcrc2 Eif4a2 Hmgn2-ps1 Ppp1r17 Gm10269 Itgb8 Atp5mc3 Cox8a Calb2 Tubb4a Dhx15 Snrpe Gabra6 Hopx Cstb Chmp4b Romo1 Pcbp1 Ndufb10 Gabarapl1
Csrp1 Fez1 Rpa1 B2m Cmtm5 Scg3 Psmc3 Chchd2 Atp5po Dek Pmch Grsf1 Fat1 AW046287 Ddx3x Nefm Mpc1 Bex2 Rpl7a Ndufv3 Tppp3 Prdx5 Ndufa2 Dmxl2 Bex1
Atp5mj H3f5 Rplp2 Ubc Hbb-b1 Psmb6 Rpl35a Vdac3 Snrk Rpl27 Rpl14-ps1 Lamp1 Uqcrfs1 Timp4 Park7 Slc30a9 Mrfap1 Exph5 Rps8 Rgs8 Csde1 Ppp1cb Sgpp2 Eif2s3x Mdh2
Gm2710 Ndufv2 H2bc13 Cycs U2af1 Lrrc58 Taf9-ps Cbln1 Septin4 Scarb2 Rpl8 Aldoc Uqcrh Dennd5a Mgst3 P4htm Fnta Pisd-ps1 Igip Zic1 Iscu Zbtb18 Cox6a1 Rpl36al Gad1
Mag Atp1a1 Tmem130 Arxes2 Ndufb6 Pvalb LOC100503721 Rps13 Tpt1 Ndrg2 Phyhipl Rhoa Eif1 Cox5a Ndufb4c Hba-a2 Aco2 Bcap31 Rtraf Mid1ip1 Btg1 Tbca Stmn3 Cd81 Crtam
Mt2 Pltp Pcp2 Pigp Rps27rt Ca2 Ndufs7 Ik Qdpr Dynll2 Bex3 Bsg Dynlt3 Cbln3 Atraid Aldh1a1 Rps28 Pls3 Nsfl1c Rpl24 Dnajb9 Lamtor5 Ttr Sec23a Rpl13a
Psenen Sez6l2 Pcsk1n GM19420 Rpl14 Fos Chchd10 Sdhb Lxn Dstn Gabra1 Nefh Ypel3 Hnrnpa0 Ddit4 Eid1 Nme1 Rcn2 H2az1 Oaz1 B230337E12Rik Olig1 Calb1 Rpl22l1 Rpl39
Gpx4 Psma4 H3f3a Cstf2t Skp1 Mt1 Psmb7 Gm16409 Dbi Tmsb4x Prdx1 Nefl Gm13363 Btbd3 Hint1 Rabac1 Atp5f1c Ndufs2 Rheb Ndufa1 Nrep Atp6v1g1 Dner Appl2 Rpl38
Slc17a6 Ndufa12 Psmc5 Hprt1 Psmb4 C1qbp Id2 Vcp Tmx2 Diras2 Ociad1 Paip2 Vim Ndufc2 Dzank1 Map1lc3a Cnn3 Kcnj10 Ube2e3 Atp1a2 Hcfc1r1 Ubl3 Rps27a Gatd3a Atp5f1a
Ntsr2 Elovl5 Apod Gja1 Plp1 Rplp0 H3f3b Ndufa6 Tmem59l Pgrmc1 GM3601 Suclg1 Nae1 Inpp5a Gm10221 Cnp Smim48 Map7d2 Hnrnpk Cadps2 Gdi2 Rpl19 Pfn2 Serpine2 Ndn
Rnf227 Aqp4 Mapre2 Itih3 Ndufb5 Hpcal1 Scd2 Gpr37l1 Npm1 Mdh1 Fau Rps10 Ndufa3 Nap1l5 Mff Eef1b2 Neurod1 Psap Golga7 Atp5pb Tkt Gm3150 S100b Rhoq Ndfip1
Trf Rpl18 Snx17 Plcxd2 Rps24 Gstp1 Ndufs5 Fh1 Ndufb11 Gm11702 Nap1l2 Srp14 Pfn1 Hexb Chn2 Selenom Spp1 Prkaca Aldh6a1 Psma2 Vbp1 Ca8 Rtl8c LOC100048552 Ptma
Cyc1 Laptm4a Coxfa4 Edf1 Fat2 Mela Arpc3 Agt Kcnk1 Rpl35 Glrx5 Rpl32 Mobp Vdac2 LOC100504949 Mt3 Morf4l1 Rbm3 Sbk1 Ptges3 Psmd14 Cadm4 Psmd6 Ddt Gm14419
Cox7a2l Ppme1 Uqcrc1 Ldhb Sparcl1 Acot7 Rpl36 Rraga Cox7a2 Abhd3 Sdc4 RAB1 Mbp Dusp1 Dync1i1 Gstm5 Tspyl4 Rida Nars1 Rad21 Scd1 Slc38a1 Itm2b Sparc Pla2g7
Ndufc1 Ube2e1 Rpl26 Gprasp2 Gfap Atp1b2 Selenop Trappc3 Rpl18a Rcan2 Slc25a4 Vapa Laptm4b Rpl28 Resp18 Akap12 Akr1a1 Rpl10a Syt11 AY036118 Eif3f Pkp4 Glrb Pink1 Extl2
Pcnp Scp2 Plekhb1 Prl Atp5pd Fabp7 Degs1

Down-regulated or lower (218):
Dclk1, Pgk1, Eno1b, Gria3, Cbx6, Gm16374, Btbd10, Eef1a2, Ddn, A230058F20Rik, Pgm2l1, Aplp1, Cacnb3, Trank1, Sv2b, Got1, Prkcb, Gm4076, Celf5, Nrgn, Rpl3, Hspa5, Eef1a1, Camkv, Oaz1-ps,
Chn1, Gng3, Rpl41, Pantr1, E430010N07Rik, Lgi1, Pabpn1, Rpl9, Calm2, Lamp5, Ppp3r1, Dusp14, Kif5a, Lzts3, Camk2n1, Ncald, Tuba1b, Manf, Rgs7bp, Tppp, Mlf2, LOC100503055, Rps17, Arglu1, Gm14290,
Rpl17-ps10, Gpm6a, Serinc1, Mast3, Rasgrp1, Stx1a, Rian, Homer1, Olfm1, Tspan7, Cacna2d3, Atp1b1, Rpl4, Gm8225, Pld3, BC094435, Fnbp1l, Slc22a17, 8030445P17Rik, Ppp1ca, Scg5, Cx3cl1, Gapdh, Mir124a-1hg, Pde1b,
Ap2m1, Wipf3, Meg3, Rps6-ps4, Tmem181b-ps, Adgrb2, Ndrg4, Pcp4, Nrn1, Mapk1, App, Nsg2, Rab15, Pde2a, Rtn3, Adgrl1, Ccnl2, Fam81a, Malat1, Stmn1, Ptk2b, Basp1, Cacng3, Ppia, Hsph1,
Hspa8, Thy1, Mmd, Nrsn1, Ap1s1, Hsp90b1, Rps14, Ppp3ca, Slc17a7, Cfl1, Bhlhe22, GM19558, Vxn, Miat, Gm5805, Gm6402, Zfp445, Prkar1b, Plk2, Nudt3, Clstn1, Arpp19, Itm2c, 9130022E09, Rps23,
Snrpn, Ngef, Pdp1, Tspoap1, Sptbn1, Mef2c, Gm13430, R3hdm1, Npy, Rgs4, Ccl27b, Gria2, Ak5, Calr, Tuba1a, Srsf5, Cpe, Clu, Dpysl2, Penk, Chordc1, Prickle2, Atp2b1, Strn4, Rps29,
Sst, Cox6c, Cdk17, Gnb2, Gda, Ctxn1, Ogt, Selenow, Dnm1, Anapc5, Egr1, Egr3, Arc, Tamalin, Rps2, Cpne6, C330006P03Rik, Chst1, Grm5, Astn1, Ranbp9, Cracdl, Fth1, B830032F12, Syn1,
Vti1b, Ldha, Gucy1b1, Ca11, Gm10335, Smim13, Gm5526, Cck, Snhg11, Lmo3, Slc39a10, Rpl6, Pnisr, Ubb-ps, Hspa1b, Gm6788, Actb, A730034C02, Ndufa13, Uba52, 9630010G10Rik, Pam, Cst3, Zfp365, Cap2,
Calm1, Aldoa, Nckap1, Erdr1x, Septin5, Hpcal4, Gabrb3, Syt1, Arpp21, Tsc22d1, Enc1, Rbfox1, Hsp90aa1, Actg1, Hpca, Sptan1, Tuba4a, Hsp90ab1
